# CA-54-WJ96_10uM

Organism: Homo sapiens
Source: Harmonizome dataset NIBR DRUG-seq U2OS MoA Box Gene Expression Profiles
Set type: drug perturbation
Association: gene-drug perturbation associations by differential expression of gene following drug perturbation
Measurement: gene expression by RNA-seq

Dose=10uM, (5-Hydroxyindolo(1,2-a)quinazolin-7-yl)acetic acid, Casein Kinase II (CK2) Inhibitors targeting CSNK2A1, CSNK2A2, CSNK2B (Novartis, 447682)

Increased expression (29):
RPS29 RPS21 FAU RPL18 RPLP2 RPLP1 RPS15 RPL38 COX5B RPS3 RPS19 MZT2A LGALS1 COX6B1 ATOX1 UBL5 ROMO1 C19orf33 RPL35A RPS10 RPL35 BLVRB NDUFA11 UQCR11 NME1
RPS5 NDUFA2 UQCRQ GSTP1

Decreased expression (24):
- NFKBIA (NFKB inhibitor alpha)
- LRRC37B (leucine rich repeat containing 37B)
- RBPJ (recombination signal binding protein for immunoglobulin kappa J region)
- RPL11 (ribosomal protein L11)
- RXYLT1 (ribitol xylosyltransferase 1)
- SAV1 (salvador family WW domain containing protein 1)
- UBAP2 (ubiquitin associated protein 2)
- CLPTM1L (CLPTM1 like)
- CMTM3 (CKLF like MARVEL transmembrane domain containing 3)
- DHRS2 (dehydrogenase/reductase 2)
- HRNR (hornerin)
- ZNF740 (zinc finger protein 740)
- LRRFIP1 (LRR binding FLII interacting protein 1)
- ALDH9A1 (aldehyde dehydrogenase 9 family member A1)
- MAGED1 (MAGE family member D1)
- RNF11 (ring finger protein 11)
- SPG21 (SPG21 abhydrolase domain containing, maspardin)
- GOLGA4 (golgin A4)
- ZMPSTE24 (zinc metallopeptidase STE24)
- RBFOX2 (RNA binding fox-1 homolog 2)
- MYL6 (myosin light chain 6)
- CERS6 (ceramide synthase 6)
- TPM1 (tropomyosin 1)
- RRM2 (ribonucleotide reductase regulatory subunit M2)

Link: https://pubchem.ncbi.nlm.nih.gov/compound/447682
